Set: BRD-K01995700
Species: Homo sapiens
Database: Harmonizome dataset LINCS L1000 CMAP Chemical Perturbation Consensus Signatures
Set type: small molecule perturbation
Association: gene-small molecule associations by differential expression of gene following small molecule perturbation
Measurement: gene expression by L1000 assay

Increased expression (387):
PAX7 NPBWR2 KIR3DL1 NCR3 NXPH3 MAST1 KLRD1 RAE1 TAS2R13 IFNW1 POU3F1 AMHR2 GRHPR PHF10 PRSS50 CD8B CD8A FGF18 GNLY NEB CARD14 ZC3H13 HROB GSC2 CYB561D2
ASF1B ZNF395 ANKRD2 FXYD1 MC3R SLC5A6 NCAPH RAD54L2 BMP15 TP73 SOX21 ACTL8 CDC45 GPR173 NCR1 POLM OR11A1 HSD17B1 MEPE TRMT2A CD300C ANGPT4 MRM2 ESPL1 CHRM4
BLVRA ADAM29 MAPK11 ZNF391 KLHL11 COLEC12 ATXN7L1 HDAC1 OGDH PGPEP1 CCR3 AURKB PODXL2 GZMB CITED1 FEZ1 PBRM1 SCRT1 NDST4 H1-2 GALK1 ADM2 LCN1 SPMAP2 MRPL41
KIR2DS4 CRYBA1 GJA5 CCDC33 PRRX2 PSMB9 BMP7 G6PC3 PRRG3 NPFFR1 POP1 OVOL1 FANCC SSTR4 KIR2DL1 PITX3 DCAF15 PITPNM3 KLRG1 POLR2D LIM2 AOAH CSNK2B STAMBP CENPM
NEUROG2 SNED1 PPP2R2D DLX4 IFI35 SNAPC2 NCAPH2 CIDEC EMX1 PRSS22 KLRF1 ARHGAP19 B3GALT5 SOX14 MPDZ GALR2 S1PR5 CCDC177 PEX13 XCR1 PRORP GS1-600G8.3 PSMB2 CCNE1 MAPK4
CHIA CLSPN TIMM22 BRME1 PREB CSRP3 CASS4 TNFRSF1B GLO1 CAB39 IDE OPRD1 CNMD KCNE1 NAT10 PI15 GZMH CACNA1B OMP DNAH17 MYL2 FAM215A GJA3 ACTN3 GCKR
GALR1 TREX2 EXO1 ZNF814 CENPA IL10RA ZMAT5 ADGB XPO4 SLC25A30 COL9A3 AANAT SLC2A4 GRM2 DDX56 TFF1 SIGLEC7 ATP5IF1 GHSR GRM4 HERC2P3 THOC5 HLA-DRB6 TEDC2 ADRB2
SLC25A20 MTMR10 RTCB MB SH2D1A IFNG MYH7 TMEM222 RXRA FASTKD4 FAM153A IFNA7 TARP PROSER1 SLC4A10 LFNG LBR CCN5 CGB3 GPR87 TNNT3 GTF3C5 SLC35F6 PA2G4 PPP1R2C
NAA11 PBOV1 ZPBP EFHC1 HAPLN2 COX6A2 ORMDL2 CCNF ASCL2 MTHFR TRNAU1AP SRCAP RPS9 SYTL2 GYS2 CLDN17 PPP2R3B GABPB1 PCDHGA9 KCNJ10 COASY RAB5IF BUD23 MGMT NELL2
CDON RDH5 FXYD3 TNP2 ACTN2 MPIG6B EDC3 B3GALT4 DDX23 ATOX1 PSMD5 LANCL2 DAZL PCDHB8 SOHLH2 TACO1 HHLA2 SLC9A3 OR2F2 PSTPIP1 PAK2 POLR3C RPA2 SP140 IL18BP
ADRM1 LY6E RXFP3 ASIP INCENP CCAR2 H2BC21 DISC1 OR3A3 PARP11 OTUB2 PDE1B PDX1 MLN CCR1 ST8SIA2 NKX2-5 LBX1 ABHD11 PIWIL2 HSDL2 DNASE1L2 NRL CDH10 KLRK1
HOXD13 MVK DUSP13B POU3F3 TMBIM4 H2BC9 TNNI3 HOXC5 NAT1 KRTAP1-3 SLC13A4 CCN6 GUCY1B2 MICA OR7A17 SAGE1 CRYGB MAGEA11 NRN1 FOXD3 ALPG CDCA3 TPSD1 TRIM17 SYNGR4
MCRS1 FGF6 REG3A POP4 CXCR3 TBXAS1 RRP7A NEK3 ELOA2 CASP1 RMDN3 GFRA2 GABRP KCNK13 TSSK1B NTN1 DNA2 CAMK1G OR10H2 IL22 PSME1 DCLRE1A CEACAM3 XPA PHEX
E4F1 SLC25A10 SEC14L3 NRDE2 SERTAD3 NUP155 OPLAH MYH2 SLC39A1 SULT1B1 CLN6 DNAJC17 PDE6A CBX8 NEO1 ADPGK COL19A1 DGAT1 NBR2 PLK1 POLA2 PCDHA10 GTSE1 CHRNA4 SHH
PHB2 TNNC2 PSPN MCHR1 AUP1 HAL IGFBP2 TAF6L RECQL5 TFDP2 H1-3 S100A4 SUPT20H PRSS21 PRAMEF11 MARCO ILKAP SOX5 SLC15A1 LRRC3 PRIM1 NEIL3 BAK1 H4C1 PER2
CCDC88C KIFC1 LUZP4 TSSK2 TRAIP FUT3 NCR2 CHPF2 CCDC40 ATP2A1 NECAB3 TMEM59L

Decreased expression (235):
DENND5A, SLC2A3, ALG13, TESMIN, PSG7, OXSR1, PHACTR1, ACKR2, CACNA1D, MINAR1, CDKL3, THSD7A, TBXA2R, PPP1R15A, EXD2, ZNF639, COX11, FAM193B, KCNA4, NUP62, TBC1D8B, LAMA3, ARMCX1, LAMTOR3, LIG4,
DCAF13, PGRMC1, MYL9, RET, TMEM204, AVIL, HIVEP2, LYRM1, MAN1C1, GEMIN8, HTN1, UNC13A, MAGEH1, HADHB, STAC, ERO1A, BRINP2, KXD1, AMPD3, RGS5, CDK14, ATG14, WASF1, CFDP1, ARMCX3,
WDR48, PLPBP, PPP3CC, RBM12B, PNRC1, PHAF1, KHDRBS3, VPREB1, CD34, MICAL1, TLE1, PRSS12, ZNF493, PPFIBP2, FHIT, MARK4, FAM32A, ENOX2, KCNK3, PLCB4, TNIP2, FLT1, SOD2, DYRK3, COQ10B,
IFRD1, DUSP10, ERC1, P2RX1, TLK2, HNRNPA3, CXCL8, WDR45B, MORC4, KLF2, SMURF2, FCHSD2, APAF1, FLCN, MBTPS1, G3BP2, RSRC2, MARCKS, PDP1, HK2, HIF1A, ARHGEF18, TYW2, SNAPC1, IER3,
PPME1, PEBP1, MCFD2, YRDC, ARMCX2, KCTD7, NFAT5, NFASC, LRRK1, TNS1, PLCL1, SLC2A1, HIBCH, RIPK2, MPO, GNG7, PITX2, OPTN, EPOR, GPBP1L1, NEAT1, RNMT, FGF9, DENND2B, TFB1M,
RND3, ZNF292, SIPA1L1, EI24, ACAT1, NAA15, ERLIN2, JRKL, CYP11B1, SLC12A8, SCMH1, RAB5A, TBX6, RRH, NFKB1, EIF5, PHLPP2, A2M, CYLD, ZNF195, SUB1, TRAF1, ENC1, POLH, GLRB,
WDFY3, ARL2, AKT3, ABLIM1, MAGI2, AREL1, BTG1, ALDH7A1, AKAP8, GNPAT, RBM17, FLT4, PLPP3, CTBP1, GYPB, FAM13A, GALK2, ATP7A, HTR1E, ZBTB10, TSEN2, NR1D2, PRPS2, CLEC11A, TBX3,
ATP6V0E2, PAIP1, ATP6V1B1, GORASP1, RAB38, UBE2K, JMJD6, FGF12, IGLL1, CCL11, HTN3, IPCEF1, FOSL2, PELI2, TNFAIP3, TNFAIP8, PRKCA, TRAF6, RECK, FTL, PCBD1, UGDH, ZBTB43, PSG4, LUZP2,
INSR, BBX, HECW1, TSFM, STARD8, SPIN1, NUMB, CAMKMT, SLC12A3, PYGL, ST6GALNAC5, KRT34, TERF2, MLLT10, B3GNT2, UBE2E1, RNGTT, FMR1, SCN3A, NAV2, ALDH6A1, SERPINI1, ZNF529, MORF4L2, ZMIZ1,
GUCY1A2, PJA1, DNAJC6, BDKRB1, USP32P2, ADAMTSL3, PLPPR4, ARMCX4, STMN2, EIF3M
